# LJP009 A375 24H-dabrafenib-3.33

Organism: Homo sapiens
Source: Enrichr library LINCS L1000 Chem Pert
Set type: genes differentially expressed after treatment with a drug or compound
Resource: https://clue.io/

Up-regulated or higher (110):
ABHD4, AHNAK, ANXA4, ARMCX2, ATF3, ATP1B1, BBLN, BEX4, BST2, C14orf132, C1R, C1RL, C3, CASP1, CBS, CCNG2, CDKN1B, CFB, CIRBP, COBL, COL11A1, COL1A1, COL21A1, COL5A1, COLEC12,
CRISP3, CRYAB, CYP4B1, DAG1, DDR2, DDX17, DHRS1, DUSP1, EFS, EGFL6, ERBB2, ERBB3, FADS1, FGG, FLRT2, FOXO4, GABARAP, GAS1, GBP1, GBP2, GGA1, GJA1, GUSBP3, H1-0, H1-2,
H2AC6, H2BC5, HCFC1R1, HMOX1, IFITM1, IRF9, ITM2A, KAZN, LAMP2, LCN2, LIMK2, LOX, LY96, MAF, MAN2A1, MEIS1, MINDY1, MN1, MSRB2, MVP, MXRA5, MYLK, NHERF1, NIPSNAP1, NUPR1,
ORAI3, PBX1, PDGFD, PEG3, PHGDH, PIK3R1, PLAAT4, PLAGL1, PLEKHB1, PRAF2, PTN, PYGL, RARRES2, RETREG1, RGS1, SALL2, SAMSN1, SELENOP, SEMA3B, SERPINB9, SHC1, SREBF1, SSPN, ST6GALNAC2, ST6GALNAC5,
STAT3, SULT1A1, SVIL, TM7SF2, TPP1, USP22, VAT1, WDR45, WDTC1, ZCCHC24

Down-regulated or lower (97):
HSPA8 SNRPB NETO2 ELK3 YKT6 TOP2A HSPH1 FABP7 UBE2C HJURP RRM2 TUBG1 ALDH1A3 DKK1 IL13RA2 HBEGF H4C3 TCL1A DUSP4 SLCO4A1 BAG3 BIRC5 CD320 IER3 PHLDA2
FOSL1 VDAC1 CCNA2 STK17A FBP1 PTPN12 S100A10 SYNCRIP CDC20 PLK1 PAICS TYMS TM4SF1 ITGB5 IGHM RFC3 MAD2L1 CENPU MYO1B MICAL2 RAN SMYD2 RNH1 PBK SPRY2
H2BC8 TGFBR2 SH3TC1 NT5E TLR4 CKS2 S100A8 LTF SLC20A1 SRGN RCC1 EFHD2 CEMIP2 COL4A2 MELK IGL PCOLCE2 AQP3 IGFBP7 KPNA2 POLE2 SHCBP1 PCNA DTL INHBA
PLAUR SLC16A3 CD24 AMIGO2 TARP TGFBI HSP90AA1 EZH2 TYRP1 NFIB FABP5 GINS1 HMGA2 PHLDA1 HES1 CCND1 HSPD1 CCNF DUSP6 PNP GINS2 TMEM204
